Organism: Homo sapiens
Source: CM4AI KOLF21J CRISPRi Gene Perturbation Atlas, Harmonizome

Up-regulated genes (278):
ABCA2 ABHD4 ABTB1 ACKR3 ACOT6 ACSBG2 ACSL5 ACTL6B ADAM12 ADGRG1 ADH1A AK8 AKAP3 ALOX15 ANAPC10 ANGPTL2 ANKRD63 ANKS4B ANXA2R ARFRP1 ARHGAP40 ARHGEF25 ARL4D ARMH1 ARMH2
ASB14 ASB17 ATG16L1 ATP13A1 BAHCC1 BCAN BTG2 C17orf113 CACNA1F CAPN11 CAVIN4 CCDC152 CCDC17 CCDC175 CD160 CD68 CD93 CDH17 CEP19 CETN2 CHRNA9 CHRNG CIMIP5 CLDN23 CNTN2
COG5 COL1A1 CPB2 CPM CPSF4 CREBZF CRYZL1 DCAF12L1 DCDC2B DEMA1 DES DKK2 DNAAF6 DRC11 DUOXA1 DUS2 DUSP19 DUSP26 EDIL3 EGR2 ELK3 ENKUR ERVV-2 FAM153A FAM161B
FAM78A FCHSD1 FCMR FCN3 FNDC1 FRAT1 GADD45B GALNT9 GATA3 GATAD1 GATB GH2 GIP GJD4 GLRA1 GPR45 GPR75 GRAPL GRIN3A GSTT2 GTPBP1 H2BC8 HCK HDHD2 HHAT
HIBADH HRCT1 HSD17B8 IARS2 IER3IP1 IFT70A IGFL2 IGIP IGSF23 IL21R IL23R IL9R IRAK1 ITGA11 ITGB3 ITLN2 IZUMO2 KAT2B KBTBD12 KCNF1 KIF19 KISS1R KLHL35 KLK2 KMO
KNOP1 LCN12 LEF1 LGR5 LOC102723564 LRRC75B LTB LYPD5 MAD1L1 MAP10 MEAK7 MEI1 MEPE METAP1 MICAL2 MMD2 MMP19 MRPL48 MST1R MUC19 MUC5B MYL3 MYOM3 NCR1 NDRG1
NLRC3 NLRC4 NPIPA7 NPY2R NR4A3 NUP153 NUTM2B NUTM2G OR56A1 OTOGL OVCH2 PABIR3 PABPC5 PAG1 PAX2 PAX7 PBLD PCDH9 PCDHGB4 PDE2A PFKFB3 PFN4 PGBD5 PIWIL4 PLAC8L1
PLCL1 PLGRKT PLPPR5 PMEPA1 PNMA8C POTEI POU6F1 PPP1R42 PPT2 PRDX2 PROB1 PROKR1 PRRC1 PSD4 PSTPIP1 PTGDR PTGS2 RABGAP1L RAP1GDS1 RASAL3 RBM24 RD3 RFPL3 RHOBTB2 RIBC1
RORB RTP1 SCART1 SCG2 SEC63 SERPINB4 SGCG SGCZ SIGLEC10 SIGLEC15 SIX1 SKAP1 SKP1 SLC25A26 SLC25A33 SLC25A41 SLC36A1 SLC4A1AP SLC7A9 SMDT1 SMIM22 SMPDL3A SNAP25 SNAP91 SNX31
SOX8 SPAM1 SPG7 STAB1 STAMBP STKLD1 SUSD4 SYT15B SYT7 TAFA1 TCF7L1 TEPSIN TESK1 TEX15 TGM1 THBD TLDC2 TMEM139 TMEM41A TMEM88 TMPRSS11E TMPRSS15 TMPRSS5 TNFRSF25 TNFSF13
TNFSF13B TNFSF4 TRIM17 TRIM26 TRIP11 TRPC5OS TRPM2 TRPV2 TTBK2 TTC36 UBE2A UNC5CL UPK1A UPK3BL2 UTRN WDR44 WNT5B WNT8B ZCCHC14 ZNF124 ZNF230 ZNF256 ZNF428 ZNF674 ZNF705B
ZNF792 ZNF831 ZNF98

Silenced gene: TMEM218
